Organism: Homo sapiens
Source: Enrichr library LINCS L1000 Chem Pert
Set type: genes differentially expressed after treatment with a drug or compound
Resource: https://clue.io/

Up-regulated or higher (47):
ABR, AMZ2, AP2S1, APOE, AQP1, AURKB, BBS4, C5, CAMKK2, CBFA2T2, CCL17, CCND1, CDH3, CDK4, CLCC1, COIL, DICER1, DSG2, EVI5, FN1, FOXC2, GLP2R, HEMK1, HSP90B1, HSPH1,
IDS, IGHM, ITIH4, KCNMA1, LAP3, MAGOHB, MELK, PHGDH, PTK2B, RHOV, SMNDC1, SUV39H1, SYNGR3, SZRD1, TGFB2, TLCD3A, UBE2C, ZNF512B, ZNF839, ZNF93, ZNHIT1, ZRSR2

Down-regulated or lower (34):
- ADH5 (alcohol dehydrogenase 5 (class III), chi polypeptide)
- ATP6V0C (ATPase H+ transporting V0 subunit c)
- ENPP1 (ectonucleotide pyrophosphatase/phosphodiesterase 1)
- STAT5B (signal transducer and activator of transcription 5B)
- CNOT4 (CCR4-NOT transcription complex subunit 4)
- ATP2C1 (ATPase secretory pathway Ca2+ transporting 1)
- CANX (calnexin)
- RAB27A (RAB27A, member RAS oncogene family)
- KIAA0509
- ARHGAP26 (Rho GTPase activating protein 26)
- ATP2B1 (ATPase plasma membrane Ca2+ transporting 1)
- HLA-DRA (major histocompatibility complex, class II, DR alpha)
- ANGEL2 (angel homolog 2)
- CLCA2 (chloride channel accessory 2)
- ATG12 (autophagy related 12)
- CDC14B (cell division cycle 14B)
- LINC01565 (long independently transcribed non-coding RNA 1565)
- CD27 (CD27 molecule)
- TP53BP1 (tumor protein p53 binding protein 1)
- AKIRIN2-AS1
- TMEM230 (transmembrane protein 230)
- SKP1 (S-phase kinase associated protein 1)
- AGK (acylglycerol kinase)
- BCLAF1 (BCL2 associated transcription factor 1)
- LPGAT1 (lysophosphatidylglycerol acyltransferase 1)
- GOLGA2 (golgin A2)
- TDRD3 (tudor domain containing 3)
- BAHCC1 (BAH domain and coiled-coil containing 1)
- FRMPD4 (FERM and PDZ domain containing 4)
- FERMT2 (FERM domain containing kindlin 2)
- BHLHE40 (basic helix-loop-helix family member e40)
- AKR1A1 (aldo-keto reductase family 1 member A1)
- HLA-DMA (major histocompatibility complex, class II, DM alpha)
- NPRL2 (NPR2 like, GATOR1 complex subunit)

Gene set: CPC006 A375 6H-parthenolide-10.0
